Organism: Homo sapiens
Source: Harmonizome dataset Carcinogenome Chemical Perturbation Carcinogenicity Signatures
Set type: small molecule perturbation
Association: gene-small molecule perturbation associations by differential expression of gene following small molecule perturbation
Measurement: gene expression by L1000 assay

Increased expression (16):
CDCA4 SLC37A4 PEX11A ABCC5 MAMLD1 ABHD6 KLHL21 APBB2 SPTAN1 FOS HBA1 TRAPPC4 DENND2D PGM1 CHN1 COQ8A

Decreased expression (19):
TM9SF3 ADI1 COG7 TUBB6 SNCA UBFD1 TIMP1 GNE PDPN CEACAM5 ARPP19 ARPP21 ANXA2 BASP1 USP36 ACTG2 DCTN5 TBC1D8 TRPV2

Gene set: CRCGN015_MCF10A.TP53.M_24H:N05
naphthalene 33.1 um perturbation at 24 h in MCF10A.TP53.M (Carcinogenome)
